Gene set: C19Orf66 Broadly Escapes Viral-Induced GSE128866 3
Species: Homo sapiens
Database: Enrichr library RNAseq Automatic GEO Signatures Human
Study: GSE128866
Set type: genes differentially expressed between conditions of a GEO RNA-seq study

Up-regulated or higher (250):
ABCA17P ABCD1 ABHD12B AC004076.7 AC004076.9 AC007325.4 AC011043.2 AC011841.1 AC026150.6 ACP5 ADA2 ADAM1B ADAMTS4 ADM AGGF1P1 AGGF1P3 AP002962.1 APOBEC3G ARR3 ATP10B ATP6V1G2 ATP8B5P B3GNT7 BEAN1 BHMT2
BLOC1S5-TXNDC5 BOLA2P2 BOLL BTBD19 C15orf62 C5orf63 CA14 CABP7 CBX5P1 CCDC116 CCDC169 CCT4P2 CD160 CD274 CD38 CHRNB2 CHRNG CIMAP1B CLDN9 CLEC18C CLIC5 COX8C CPM CTC-360G5.8 CTD-2319I12.10
CTD-2514C3.1 CTD-3148I10.9 CXCR4 CXXC4 CYP3A4 CYP46A1 CYP4A11 CYSLTR1 DYNAP ECM2 EFCAB13 ELF3 ENPP5 EVX2 FAM106A FAM185BP FAM222B FBXO16 FICD FILIP1 FKBP6 GARIN2 GLYAT GOLGA6D GP6
GPR156 H4C15 HACD4 HCG27 HERC2P5 HERC2P8 HHLA1 HID1 HLA-W HNRNPA1P49 HNRNPH1P1 HOMEZ HTRA4 ICAM1 IER3 IHO1 ITK KCNJ15 KCNJ6 KCNK3 KCNK6 KLHL31 KRT18P5 KRT18P55 KRT43P
LAX1 LCP1 LEFTY1 LEFTY2 LILRA6 LIN28A LIPH LPAR4 LST1 LYG2 MAN1C1 MARK2P8 MT-ATP8 MT-CO2 MT-CO3 MT-CYB MT-ND1 MT-ND2 MT-ND3 MT-ND4 MT-ND4L MT-ND5 MT-ND6 MTATP6P1 MTCO1P1
MTCO1P12 MTCO1P40 MTCO2P12 MTCO3P12 MTCYBP18 MTMR9LP MTND1P23 MTND2P28 MTND4P12 MTND5P11 MTRNR2L1 MTRNR2L10 MTRNR2L11 MTRNR2L6 MTRNR2L8 MUC21 MYCBPAP MYLK3 NAALADL1 NLRP12 NPM1P29 NSRP1P1 OR10AD1 OR6L1P OTX1
PAICSP1 PARD6A PARP15 PINLYP PLEKHA4 PODN POF1B POU2F2 PPP1R3G PRAC2 PRPH2 R3HDM2P1 RAD51L3-RFFL RALGAPA1P1 RANBP3L RASD1 RBM22P2 REXO1L1P RGS17 RHEX RNF212B RNF222 RP11-1035H13.3 RP11-1348G14.1 RP11-155G14.5
RP11-266L9.1 RP11-286N22.8 RP11-33O4.2 RP11-352E6.2 RP11-365D9.1 RP11-382D8.5 RP11-389C8.1 RP11-410L14.1 RP11-452G18.2 RP11-479O9.3 RP11-555K12.1 RP11-562I5.1 RP11-577H5.5 RP11-616K22.1 RP11-631M6.2 RP11-749H20.3 RP11-83A24.1 RP11-98J23.1 RP11-995C19.2 RP4-635A23.4 RP5-1022E24.6 RP5-864K19.6 RPL21P3 RPL23AP81 RPL3L
RPL7P32 RPS6P20 SERPINA10 SFN SHISA7 SIDT1 SIGLEC11 SKOR1 SLC10A1 SLC13A5 SLC16A6 SLC2A5 SLC3A1 SLC47A2 SLC9C1 SPATA4 SPDYE11 SPDYE8 SPDYE9 SPON2 SPTLC3 SSTR2 SYNE4 TACR2 TAGAP
TCEA1P2 TCEAL3 TESPA1 TEX19 THBD TMC2 TMEM169 TMEM38A TNFSF14 TYMP UPF3AP3 WDR82P2 WDR87 XXBAC-BPG32J3.22 YIPF4 ZMYND10 ZNF141 ZNF506 ZNF526 ZNF546 ZNF660 ZNF671 ZNF785 ZNF843 ZRSR2P1

Down-regulated or lower (250):
AC069282.6, AC104534.3, ADGRB3, ADNP2, AGAP14P, AGAP7P, AL109923.1, ARHGAP19-SLIT1, ARL15, ARMCX7P, ASNS, ASNSP1, ATP5MC3, ATXN10, BACH1, BEST1, BEX3, BIRC2, BROX, C21orf140, C4B, C5orf15, C5orf22, CCZ1B, CDK3,
CENPP, CENPS, CEP19, CH17-431G21.1, CHAC1, CHN1, CHURC1-FNTB, CLDN15, CLIC4, CNTN1, COMT, CRYGD, CTD-3138B18.4, CTH, CTNNB1, CYBC1, DCPH1, DDX60, DESI2, DNAH1, DOK3, DPCD, DSG2, E2F7, ENTREP2,
ERCC5, ERI1, ETFDH, ETV5, FAM156B, FAM86B2, FECH, FERP1, FGFR3, FIG4, FMC1-LUC7L2, FMN2, FREM2, GALNT1, GALNT13, GATD3, GDAP1, GNG10, GNL3LP1, GOLGA8CP, GPC3, GPC6, GPRASP2, GRN, H2AC19,
H2AC6, H2BC12, H2BC19P, H3C10, H3C14, H3C15, H4C14, HAUS4, HIBADH, HLA-C, HNF4G, HNRNPA3P6, HS6ST2, HS6ST3, HTATSF1, IDUA, IGSF8, IKBKG, IMMP2L, ITGB1, ITGB5, KLHL9, KRT10, LAMP1, LAPTM4B,
LBX1, LDHAL6B, LHFPL6, LILRB3, LLNLF-173C4.1, LLNLF-173C4.2, LMNB1, LRATD2, MAGEB10, MARCHF5, MCM6, MEF2B, METTL25, MLLT1, MORN4, MSANTD3-TMEFF1, MSRA, MTARC2, MYO1D, NAMPTP1, NAP1L3, NDFIP2, NFS1, NIF3L1, NOP10,
NSMCE2, NSUN2, NUTM2A, OSTN, OXSR1, PABIR2, PALLD, PALM2AKAP2, PAPSS1, PAXX, PCED1A, PCK2, PEPD, PEX7, PGBD3, PGGHG, PHGDH, PI4K2B, PIF1, PKD1P5, PLA2G4A, PLGLB2, PLS3, POC1B-GALNT4, POMK,
PPM1B, PPM1E, PRKD1, PRKG1, PROS1, PRR13P5, PRR4, PSAT1, RAB43, RABEPK, RCBTB1, RCBTB2, RCN2, RIMBP3B, RP11-1070B7.1, RP11-1212A22.1, RP11-124L9.1, RP11-145E5.5, RP11-146B14.1, RP11-15J10.1, RP11-195E2.1, RP11-274B21.2, RP11-274B21.3, RP11-321N4.5, RP11-343C2.11,
RP11-424C20.2, RP11-529K1.3, RP11-598P20.3, RP11-5A19.5, RP11-611O2.3, RP11-613M10.8, RP11-641D5.1, RP11-673C5.1, RP11-87C12.2, RP11-958N24.1, RP4-559A3.7, RP4-583P15.15, RPL21P133, RPL3P4, RRAGB, RTN1, RUMY2, RUMY4, SBDSP1, SEPTIN11, SESN2, SLC19A1, SLC22A31, SLC27A6, SLC2A3P1,
SLC39A14, SLC41A3, SLC5A3, SLC6A9, SLC7A1, SLC7A11, SLC7A5, SMYD3, SP3, SPAST, SPDYE6, SPIDR, SPIN1, SREBF1, SRXN1, ST6GAL1, STS, SYS1-DBNDD2, TAF7, TCP11L2, TDG, TECRP1, TENM1, TGIF2-RAB5IF, TMED7-TICAM2,
TMEM150A, TMEM158, TMEM185AP1, TMEM256, TMEM33, TMEM86B, TMOD4, TMPO, TMTC2, TRADD, TRIM60P14, TSPAN13, TTC27, TWSG1, TXNDC16, UCHL1, ULK4P2, UPK3BL1, VMA21, WASF1, WDR90, YWHAQ, ZFAT, ZNF460, ZUP1
